Organism: Homo sapiens
Source: LncRNA2Target, expression changes after lncRNA knockdown or overexpression (part 2 of 2)

Genes that go down, continued:
RP11-775D22.2, RP11-531A21.4, GAPDHP19, RP4-814D15.1, ZFY-AS1, AC107871.1, ZNF300P1, UNC93B5, S100A2, RP11-350N15.6, AC005740.3, WIPF1, AC004076.9, RP11-706O15.3, KLHDC8B, ERMN, RP11-402L1.4, RP11-44N12.5, HIGD1AP16, RNU6-1004P, SKAP1, RP11-277P12.20, AC005559.2, LAMB2, RP11-143M1.4,
APOOP4, RETNLB, EIF4A1P8, AKR1C2, DBH-AS1, ECT2L, RP11-321E2.4, LINC00652, TRAV8-4, RP11-700P18.2, NDUFB1P1, ENSG00000252787.1:SNORD19B, RPS23P9, ATP5F1AP1, AC004012.1, RP11-711D18.2, RP11-337C18.4, SLCO2A1, RP5-1071N3.1, HLA-DRB1, RP11-7K24.3, RP11-305L7.7, RP11-244F12.3, RNF2P1, SIGLEC29P,
RP11-290M5.4, MIR597, LINC03139, TRBV10-1, ADAT2, TBXAS1, RP4-718P11.1, RP11-1055B8.2, RAB40A, PCDHB4, HORMAD2, IGFL2-AS1, RP4-659I19.1, RP11-365H8.2, HMBOX1-IT1, RP11-279N8.1, CHIT1, SLC30A8, GRIFIN, SP7, UBE2Q1-AS1, MIR23C, BIN1, IL17B, RP4-742C19.12,
SPAAR, OR4D1, RP11-687F6.4, GNAI2P1, RPL23AP12, AL356741.1, RPSAP15, RNU1-93P, ZNF648, RP11-716A19.3, RP11-497G19.1, UPP2, RP11-293G6__A.2, RP11-490C5.1, CCR2, ENSG00000260682.2:7SK, ELFN2, HOXC10, RPL7P22, RP11-359H3.1, CTD-2544H17.2, MPIG6B, IGHV1OR15-4, GLULP3, CTB-88F18.3,
SPART, ENSG00000249020.1:SNORA58, TMEM150C, RP4-794H19.4, RP11-816B4.1, CTD-2555A7.3, TMA16P2, RP4-575N6.4, TSEN15P1, RP4-622L5.7, TRAV33, HDGFP1, RP11-781E19.1, SLC15A3, OR10R3P, RP11-135A1.2, OBSL1, TRIM22, SLC26A5, RP3-366N23.4, RP11-991C1.1, AC004980.10, CTD-2313J17.5, VN1R32P, TICAM2,
ANKRD20A3P, RP11-404P21.9, ARHGAP22, RP11-813I20.2, GALNT13, RTN4R, CFAP144P1, AC140061.5, ROR2, CTC-508F8.1, AC018445.1, UBXN8, RP11-97C18.1, FUNDC2P4, NHS, AF196972.4, RCN1P1, RP11-336N8.4, RPS4Y2, LDHAL6B, LINC00165, MME, LYPD5, RP11-589C21.5, RP11-160C18.4,
RP1-20B21.4, RP3-340N1.5, ANKLE1, TCEAL3-AS1, GSDME, ST6GALNAC2, CEP41, RP11-794M8.1, CTD-2292P10.4, PKN3, RP11-96D1.11, BRME1, PPL, AC006050.2, AC108066.1, ENSG00000251374.1:RPS23P5, DEFA4, SETP9, RPL5P32, RPL7P4, RP1-140J1.4, HIC1, RPL13P6, AC007276.5, AC104634.3,
LL0XNC01-221F2.2, HHLA1, RP11-755B10.3, GNA15, DNAJA4, RP11-144C15.1, DDAH1, RP11-227H15.7, SHISAL2A, RP11-269G24.8, PGGT1BP1, CYB561, LCK, RN7SL753P, AC068657.2, LGALS9B, FAM225A, RP11-807H22.6, RPL5P35, GAPDHP29, SERPINI2, SUCNR1, AC004074.3, MICAL2, MIR670,
AC078883.4, RP11-487E13.1, RP11-968A15.8, NRARP, RP11-34P1.1, LINC02489, CTC-510F12.6, CTC-484P3.3, STMND1, HPS4, S100A5, RP11-110G21.2, FZD4, KCNA2, RNU6-1294P, RP11-26F2.1, RP11-1167A19.6, TRAV31, RP11-82L18.4, CROCCP1, OR10R1P, CTC-539A10.7, AC017006.3, EIF4A1P11, IGHVII-20-1,
NPM1P49, BCRP3, CD180, XKR3, GATA1, RP1-203P18.1, CYP4A22-AS1, ZNF98, DNASE2B, RP1-29C18.9, RP11-616M17.1, AC026188.1, RP11-895M11.2, UBE2CP1, RP11-134N1.2, SETP22, HSBP1P2, LINC00383, NPM1P41, HNRNPA1P5, RP11-713P14.1, RP11-46H11.2, RP11-606P2.1, U52111.14, RP11-432J24.6,
CTD-2583A14.1, HNRNPA1P39, HNF1B, RN7SL19P, RNU6-153P, RPS27P25, RP11-90O23.1, HMCN1, RP11-579O24.1, PAQR9, ATP2B3, AC102953.6, SNORD105B, SUB1P3, RP11-466P24.6, RP5-1155K23.4, LOXL3, IGHV3-72, AC120194.1, CTD-2517O10.5, RPL31P1, RP11-646J21.2, CD300A, RP11-443B7.3, AHCYP4,
RP11-451H23.3, CTD-2017C7.3, HMGB1P32, RP11-142C4.6, CYP4F22, RP11-720N19.1, AP000345.4, TNFSF13, ECSCR, MMP23B, TUBAP1, AC084149.1, SLC6A19, AP000936.5, AC092296.1, AL356806.3, RPS2P32, AC110299.5, CRYAA, HIF1A-AS2, AC133644.3, RP11-713M15.1, RP11-663P9.2, MTHFD1L, MLF1,
PICSAR, PTPN20CP, RP11-723P16.3, HTRA3, CALHM1, RP11-367J7.3, MIR3907, DUXA, PYCR1-AS1, SAMD3, AC096775.2, RN7SKP160, RPS2P2, SNORD121B, RN7SL777P, RP11-466P24.7, TRMT61A, OR10K2, ITGA4, PGM5P1, RP11-567L7.7, IGHVII-28-1, MCTP2, BCRP1, RP11-483P21.3,
RP11-436I9.6, RAMP1, RP11-760D2.10, AKAIN1, PAFAH2, MAMDC2-AS1, AC087793.1, TLL1, RP11-624J12.1, VIPR1, VIPR1-AS1, AC027612.4, COBL, AC112721.2, PEBP1P3, RP11-392O1.4, ENSG00000252981.1:U3, TRBV5-2, LPO, RP11-794P6.1, AL358813.2, TERF1P2, RP11-8L8.2, AC016739.1, HMGN1P13,
PDGFB, AC105316.1, CNKSR3, AC104058.1, AC018867.1, TFPI, AE000661.36, RP11-363E6.4, ITGAL, RPL7P48, AHCYP2, EIF3KP3, RPL29P25, RP4-644L1.2, AC105206.1, TKTL2, MAP4K1, HMGB1P28, CTD-2293H3.1, RP11-532F6.4, NPM1P38, LINC00987, ANKRD20A19P, RNU6-828P, CR2,
RPS26P2, RP11-717A5.2, AC008697.1, EFHC2, RP11-255B23.4, PON1, EPCAM, LOC124900530, CTB-59C6.3, LINC02179, ENSG00000271794.1:snoU13, RAET1E, LOC124900305, TNFSF11, RP11-119D9.1, TBX10, RP4-773N10.6, AC116366.5, RP11-1114A5.6, KIRREL1-IT1, LINC00943, RP3-400N23.6, RP11-363N22.2, AC010525.6, IGHV4-61,
AC002480.5, CAV2, ENSG00000238922.1:snoU13, RPL39P6, AP001055.6, RP11-385M4.2, MMP23A, ATP1A4, CTC-441N14.4, RP11-336N8.1, RP11-428G5.7, LSM3P3, RP11-1L12.3, BRD7P3, LRRC38, RP11-332G1.1, OR2C1, CTC-463N11.1, RPL7L1P9, RP11-981G7.2, RP11-495P10.8, RP5-996D20.3, RP11-291L19.1, HK2, MLLT6,
XXbac-B33L19.4, TMPRSS6, HOXA7, UPK3BP1, PEBP4, LRRN3, RP11-478C1.8, CSNK1G2-AS1, CTD-2515H24.1, CHRNA2, CTD-3220F14.1, AL133493.2, RP11-645C24.4, RP5-1100I6.1, RP1-56K13.5, SIRPB1, RP11-641A6.2, HNRNPA1P33, RP11-326A19.5, FER1L6-AS2, RNU6-59P, RN7SL403P, ARPP21, RP11-111F5.2, ODAD2P1,
UNC13D, RP3-486I3.5, FAM174B, NEBL, FAM87A, CBLC, SNED1, RP1-15D23.2, CYP2S1, RCN1, AKR1C8, LL0XNC01-131B10.2, RP11-375D13.2, DIAPH3-AS1, TMEM176A, TAL1, RP11-109M19.2, RNU6-80P, NID1, MIR378H, RP11-1252I4.2, PLAAT5, FCF1P6, SLAMF7, RP11-239E10.3,
SLC34A3, RP11-54I5.1, CD84, UST, RP11-511P7.4, CTD-2081C10.7, LBP, KRT18P6, LINC02915, RP11-1084E5.1, RP11-329J18.2, RP11-627H22.8, ALG1L8P, TMPRSS15, RN7SL716P, ST13P2, CTC-507E2.1, H19, PSMD4P1, UOX, RP11-310A13.2, TRAV8-3, KIT, KIF6, RP11-557B23.3,
WDFY4, KB-7G2.9, RP11-462G22.2, FAM9C, EMP2, CARINH, SLC27A6, CD80, MYOC, RP13-98N21.3, VN1R17P, FAM95B1, AC079807.4, AP000343.1, SLC7A7, RP11-768G7.2, CLCF1, RP11-215A21.2, CTC-479C5.11, MRPS16P1, MUC5AC, EEF1GP7, RPL9P7, ITPRIPL1, P2RX6,
STOX2, TMC8, ENTHD1, RP11-270C12.3, GGTLC2, UBA7, GABRD, TMEM171, AC013437.2, MIR3164, FAM186A, RP11-806L2.2, COPZ2, KLRD1, KIF1A, RP11-536C10.12, MSR1, RP11-35G9.5, AC005041.11, NLRP2, RP11-252E2.1, CTC-360J11.4, CTC-350I8.1, RP11-66N11.6, ZNF662,
RP11-379F4.8, SCUBE3, UBE2V1P6, DNAH9, IFITM4P, RP11-284F21.7, C17orf78, LHFPL5, LINC02235, LRRC4B, RP11-269G24.7, AP000974.1, RP1-130H16.18, RP11-332J15.3, AC092570.2, AC006045.3, RP11-288I21.1, PLXNA2, RP11-340E6.2, RP11-674I16.2, RPS15AP5, AC016831.3, RP11-326G21.1, CTAGE11P, RNF222,
SSBP3-AS1, AC093677.1, SLC6A3, AC004540.4, CFLAR, CTD-3193O13.11, MIR4755, HJV, USP32P3, RP11-555K12.2, RP11-409K20.7, RP11-146F11.2, CTD-3037G24.3, RP11-73O6.3, ASS1P1, PCDHB11, AC017028.8, LINC00462, TOX, AHCYP3, RP5-906A24.2, VPS25P1, SETP6, TMEM218, MIR192,
GIMAP8, RP11-1042B17.1, MOCOS, RP11-588H23.3, RP11-290C10.1, MIR4533, RP11-505E24.3, RP11-567P17.1, AC007040.11, MIR661, RP11-804A23.1, RPL22P22, SRRM3, FCRL5, CFAP52, EIF3FP1, EI24P1, RN7SL110P, RPL21P134, RP11-759L5.2, SACK1A, RP11-632K21.3, MFAP2, RP11-552F3.9, RP11-508N22.13,
HNRNPA3P15, RP11-732A19.1, IL2RA, RP5-849L7.1, AC006273.4, RP11-291L22.4, PTCHD4, NR5A1, PRTG, AC069154.4, RP4-533D7.3, OLAH, ARHGEF4, PDZD9, RP11-542P2.1, RN7SL482P, RNU6-652P, AC004471.9, RP11-867G23.4, PLOD3, RP5-1159O4.2, RP4-784A16.5, MIR3671, RP11-298P6.2, ENPP7P10,
RP11-150L8.3, FKSG48, PDPN, CTD-2659N19.4, RP11-673E1.3, MEGF11, CTC-296K1.4, DNAAF5, CBFA2T3, KLHL31, RP1-60O19.2, PTP4A1P2, SLC1A3-AS1, TNNI2, ZFX-AS1, RP11-213G2.5, SNORD70, ATP5MC2P4, SNORA74B, SETP16, DPPA3P1, CDC42P5, RP11-426L16.3, AC012181.1, CTD-2542L18.1,
RP5-1119O21.2, VTN, AC093698.1, RP11-247A12.7, CTD-2132N18.4, NIPAL2, USH1C, RP4-597A16.3, RP1-131F15.2, RP11-90L20.2, AC074091.1, RP11-678G14.5, STRADBP1, RP11-555J4.2, CTD-2033D15.1, FAM180A, RP11-848P1.9, GIMAP6, RP11-925D8.3, PLA2G4D, RP1-27K12.4, BEST2, CTD-2233C11.3, SHROOM2P1, KB-1027C11.4,
ASS1P4, LIPJ, BX842568.2, CTSE, RNA5SP258, PCDHB10, RP11-158I9.7, RP1-142L7.5, RP13-631K18.2, ZBTB8OSP2, RP11-513H8.1, RP1-172B20.6, ENSG00000238576.1:snoU13, SIDT1-AS1, TAS2R8, AC010547.9, TBCAP3, SYDE1, CTSS, RNY3P16, HSPB2, CD28, RP5-1147A1.2, RP11-341G5.2, TENM2,
AC079354.2, CTCFL, RP11-141J13.3, AC006129.4, CHST8, EVA1C, CTD-2021J15.1, SELL, RP11-114H23.3, RP13-200J3.2, LARP4P, RP11-373J16.2, ALS2CL, PTPN7, RP11-753N8.1, LRP2, RP11-285G1.2, VARS1, RP11-744H18.1, TMEM200A, PCDHGA7, RP11-325O24.1, RP11-152F13.7, POM121L9P, GPAT3,
ICAM1, RP11-667K14.5, RP11-144G7.2, MAP3K15, GTSCR1, CHRM3-AS2, DEF6, RNA5SP301, CLDN9, ENSG00000238425.1:snoU13, HOMER2P1, RP11-609L3.1, RP11-44F21.3, DACT1, RP11-893F2.14, RP11-170M17.2, MTAPP2, RP13-16H11.2, MAS1, RP3-507I15.1, GZMA, SPATA12, RP11-133N21.10, RP11-728F11.4, RP11-400K9.2,
ENSG00000273155.1:MRPL30, CTD-2311A18.1, RP1-225E12.2, TTC36, RP11-731D1.4, COPS5P1, AC098973.2, TFPI2, RP11-777B9.1, SOX6, HAUS1P1, RP4-620E11.4, SUMO1P4, AC015849.19, RP11-545P7.4, RP11-179H18.4, GLDN, FTH1P22, LINC00466, LINC00967, GLIS1, S1PR5, GRM8, AGBL5-IT1, RP11-528G1.2,
CTD-2012K14.3, MIR3157, RP11-114H23.2, RP11-174M13.2, RP11-73M18.11, PPFIA3, RP11-32P22.1, APBB1IP, HMGB1P18, MIR623, THBS4, IRF5, CTD-2162K18.3, LINC03162, RAB6C, RP11-286O18.1, GLDCP1, H2BP6, RNU6-618P, RP11-300J18.3, PGAM1P2, RP11-346C20.3, NMNAT1P1, RP11-420J11.1, STC1,
RP11-707O23.5, AC002550.5, NIP7P2, RP11-104H15.10, MIR942, AC009302.2, RP11-159H22.1, TMEM236, EDN2, RP11-807H7.2, SLC22A11, RP11-76E12.1, RN7SL76P, RNU6-485P, RP11-353N4.6, RP11-737O24.1, GPR142, TRIM29, CASC15, SLC7A6, AP000362.1, RP11-273B20.3, RP11-300J18.1, UCMA, RP11-1114A5.5,
HMGB3P30, TXNRD3, OR10T1P, ANKRD30B, DCD, CTD-3113P16.7, RNA5-8SP4, VANGL2, GOLGA8S, TBC1D10C, HLA-DQB1, RP11-211N8.2, MIR3934, RP11-118B13.1, IGHV3OR16-8, LINC00996, RP11-6C10.1, LINC00619, CIBAR2, GAPDHP66, ABCB10P1, RP13-270P17.2, RP11-867G23.13, TACR1, OR10T2,
CTC-458A3.1, LRG1, RP11-881M11.1, RP11-62J1.4, RP11-243E13.1, RP11-406H23.2, AC104777.2, ASB13, IGHV1-18, RAB13, RP5-984P4.1, NOTUM, GIMAP2, RP11-177B4.1, RP11-469N6.1, AC097713.3, RP11-129B22.1, TRABD2A, PEBP1P1, RNU6-137P, ARSJ, ADARB2-AS1, BTBD16, LAIR2, WASIR2,
OGFOD1P1, RP11-425M17.3, CPNE6, RFPL1, HNRNPCP8, RP11-874G11.1, BTF3P15, SUMO2P4, RP11-462G8.3, CYP1B1, AC092964.1, AC010894.5, DNAAF1, CFAP46, AZGP1, RP11-757F18.5, CYP4F12, RP4-798P15.3, ARHGAP30, ANXA1, AC006116.20, S100A1, RP11-168P13.1, RP11-18H21.2, AC099684.1,
DENND1C, RP11-690C23.3, RP11-253I19.4, AP4B1-AS1, PERP, RPL37P21, SNORA69, AC005256.1, TIMM8BP2, CRYBB1, WASH5P, ENSG00000249352.3:7SK, RNF138P1, RP11-510I6.1, RP11-340I6.4, HSPD1P15, AC074367.1, RP11-474P2.2, GLUD1P2, AC090103.1, CETP, ALDH1A2, CD99, RP3-474G15.1, RP11-376N17.4,
RP11-472K22.1, RP4-536B24.3, RP11-302J23.1, RN7SL739P, PTPN13, AC079753.5, PAK6-AS1, RASA2-IT1, RP11-1072C15.1, PHB1P4, RP11-268P4.5, TENM1, CHI3L2, RP11-124G5.3, PRR15L, HSF5, AC025627.7, MYL12BP3, KB-1589B1.4, DNAI2, RP11-259O2.3, RP1-90J20.8, RP11-107G24.3, RPS23P2, SACK1B,
RP11-130C19.3, RP4-782G3.1, ALDOAP1, LINC00243, RPL34P21, S100A14, AC004771.1, SLC2A7, RP11-276E15.4, ABI3BP, HRH1, RNASE2, PSMA2P3, RP11-927P21.6, SYT5, RP11-324E6.9, RN7SL747P, RXFP3, PGC, MB, LOC124905069, RP11-420K14.8, RP11-264B17.5, KISS1R, AC003080.4,
RP11-452D12.1, RP11-110J1.2, RP11-298A8.2, CFHR1, OSTCP2, CTD-2561B21.11, RBM47, CFTR, RP11-252O18.3, HMGB1P15, LA16c-390E6.3, AC092664.1, CELF2-AS1, FHIT, RP11-676J15.1, KCNG2, HSD17B7P1, FLJ45079, PCDHB16, MIR4793, CCDC26, AC010760.1, RP11-273B20.1, TCEAL5, RP11-114M1.1,
ENSG00000198106.7:SNX29P2, AC009414.1, RP11-359N11.1, NUDT10, RP11-69C17.4, NDUFA9P1, AC007566.11, GHRHR, RP5-965F6.1, ELOCP3, HTATIP2, RN7SL105P, PCDHGA4, RP5-891H21.5, KRT18P11, RP4-686C3.7, BTN3A2, CTD-2509G16.2, STPG2-AS1, RP3-471M13.2, RP11-373E16.1, RP11-3D4.3, AC006547.13, RP11-661D19.1, RP11-484D2.2,
KLF17P1, MIR150, RP13-150K15.1, RP3-405J10.3, SELENBP1, RP3-407E4.4, ALG1L15P, RP11-55K22.2, ABCF2P1, HOXC8, ITGB5-AS1, CTC-756D1.1, ZSCAN16, RHOQP2, RP1-161N10.1, AC097658.1, FADS6, UNC13A, SCML4, RP11-476M19.1, CUX2, AC002429.5, CTAGE12P, RP11-25I15.1, PRSS3,
RALYL, EEF1A1P27, IGHV3-74, RGS18, STK33, RP11-13A1.1, IGFBP4, HNRNPA1P15, ETF1P3, ALX3, RP11-863P13.6, MKX, RP11-624D20.1, BHMT, RP11-521B24.5, RP11-350J20.9, RPS16P5, RP11-239E10.2, CTB-92J24.3, PDE11A, AC005394.1, MS4A15, LINC00502, HNRNPA1P30, RPL3P10,
AC079780.3, AC136932.2, SLC25A38P1, RPL38P3, RP11-172C16.4, NCOR1P2, ADAMTS4, OLFM1, OR2B8, CTD-2213F21.2, RP11-469E19.1, RP11-16L9.1, NUCLEOLINP2, MTND1P28, RP5-1139I1.2, GATAD1, SLC25A6P3, RP11-61L19.1, RP11-278C7.2, CDY7P, SMPD4P1, RP11-1029J19.5, PTX4, BHLHE40-AS1, SMAGP,
RP11-433M22.1, NR1I3, RP11-15I20.1, TGM5, RP11-616M22.3, IGHV4-28, CACNA1F, RNU6-388P, IGHV8-51-1, TRAJ18, MIR320B2, RP11-846F4.9, LINC01819, RP11-46C24.6, GFRA4, CTC-329H14.1, PPP1R2P2, RP11-632K20.6, RP11-583F2.1, MORF4L1P5, FBXO41, RPSAP53, TRBV5-4, AP000356.2, THRA,
DDX11L5, RP11-90E9.1, RP11-583M2.2, RP4-535B20.1, AC144449.1, RP5-1059H15.1, GK-IT1, RP11-64C12.3, AC068057.2, RP11-429P3.5, ASB4, RBMX2P3, KB-1460A1.3, RP11-328K4.1, CIBAR1P2, RP11-6J24.3, JAG2, DSPP, AP001205.1, MED24, CLDN7, RP1-90K10.4, RP11-159H20.3, MAGEA4, ZNF157,
RN7SL458P, GDF15, SH2D1A, NDUFB4P2, RP11-131K5.1, NFE2, AK3P5, AC106786.1, IL17C, HNRNPA1P13, GPR171, RP5-1039K5.17, LINC00486, RP11-10J5.1, RP11-672A2.7, RP13-379L11.2, RNA5SP347, PKNOX2, EPHB2, ZBTB7C, TRAJ24, IQSEC2, INAVA, RP11-6I2.3, RNU6-31P,
RP11-359P5.1, ISLR, RP11-266L9.3, IGHV1-69, RNA5SP309, SDK2, RP11-2C24.4, RPL36P16, LMLN-AS1, RPL18AP16, CTD-3222D19.11, HOXC9, PPP1R1B, CTD-2611O12.8, RN7SL362P, ADARB2, RP11-547D24.1, RN7SKP225, PHB2P1, CFAP141, RP11-140C5.3, COL8A1, AC013267.1, KRT18P9, RPL21P5,
RP11-76N22.2, WLS, RP11-769O8.2, RP11-543F8.2, RP3-369A17.5, RAET1E-AS1, LDLRAD4-AS1, MTCYBP4, RPS12P5, CLEC12A, LMO7DN, RP5-1119A7.11, CPA4, AL136531.1, BMPER, AC106900.6, HNRNPA3P3, RP11-4F5.2, RP1-68D18.2, RP11-665C16.8, LINC02561, SUCLA2, HRG-AS1, RP11-438E8.2, AC008427.2,
DENND2D, RP11-17A19.2, TTC24, PTGFRN, PNPLA1, LHCGR, C12orf42, AF038458.3, RP11-114H24.3, GAB2, RP11-231C14.6, HAMP, AC008984.2, ABCB4, TBXT, BAALC, CLSTN2, LINC00992, LINC00327, AC073869.1, RP11-252O2.2, RP3-522P13.1, DNAJA1P6

Targets reported both ways (1):
Y_RNA

Experiment: lnrCXCR4 experiment 190
